Set: BRD-K29983336_rondual-kinase-inhibitor_HA1E_24_h_0.04_um
Species: Homo sapiens
Database: Harmonizome dataset LINCS L1000 CMAP Signatures of Differentially Expressed Genes for Small Molecules
Set type: small molecule perturbation
Association: gene-small molecule associations by differential expression of gene following small molecule perturbation
Measurement: gene expression by L1000 assay

Increased expression (33):
ID4 SLC2A3 ANXA1 EDEM1 LRRC15 RBP4 CTSZ PIP5K1B GPER1 DCUN1D4 METRN BHLHE41 CEBPA EFEMP1 CADM1 IFRD2 TXNIP CPM FBXO11 SORBS1 SFRP4 NRIP1 NR1H2 PGGHG GSE1
BCAT1 NTS DMD LGALS3 TPD52 COMP COL5A2 EIF5A

Decreased expression (28):
- 1060P11.3
- ABLIM1 (actin binding LIM protein 1)
- ATP5MJ (ATP synthase membrane subunit j)
- CCND1 (cyclin D1)
- CXCL1 (C-X-C motif chemokine ligand 1)
- DNAJB1 (DnaJ heat shock protein family (Hsp40) member B1)
- FBLN5 (fibulin 5)
- FGF13 (fibroblast growth factor 13)
- GDF15 (growth differentiation factor 15)
- HEATR1 (HEAT repeat containing 1)
- IGFBP2 (insulin like growth factor binding protein 2)
- MAGEA3 (MAGE family member A3)
- MAGEA6 (MAGE family member A6)
- MGP (matrix Gla protein)
- NFIB (nuclear factor I B)
- OXA1L (OXA1L mitochondrial inner membrane insertase)
- PFN2 (profilin 2)
- PLIN2 (perilipin 2)
- PPP3CA (protein phosphatase 3 catalytic subunit alpha)
- PRAME (PRAME nuclear receptor transcriptional regulator)
- PTGIS (prostaglandin I2 synthase)
- RPN1 (ribophorin I)
- SCAND1 (SCAN domain containing 1)
- SERPINA3 (serpin family A member 3)
- SFRP1 (secreted frizzled related protein 1)
- SLC3A1 (solute carrier family 3 member 1)
- SOX11 (SRY-box transcription factor 11)
- ZDHHC6 (zDHHC palmitoyltransferase 6)
